CPC014 VCAP 6H-BRD-U25771771-10.0
Homo sapiens, Enrichr library LINCS L1000 Chem Pert

Set type: genes differentially expressed after treatment with a drug or compound
Resource: https://clue.io/

Up-regulated or higher (29):
NOTCH1, DGCR6L, CA4, GAR1, XBP1, LOXL3, ASAP2, ATP6V0E1, AAGAB, NAXD, CA12, ADAM11, GNB5, HDAC6, H2BC8, CBFA2T2, ELP4, CHRDL1, DYRK2, CLASP2, FRS2, GJB3, NOX4, PRKAR1B, TMEM97,
EP400, CSNK2A1, MNAT1, CALU

Down-regulated or lower (18):
JADE2, ICAM3, COLGALT2, SMNDC1, FZD7, RXYLT1, ARPC2, TSPAN4, CCDC40, GM2A, CPNE6, ARL1, CCDC33, DCP1A, HNRNPH2, GLI2, KCNJ12, CD84
